Organism: Homo sapiens
Source: Harmonizome dataset Carcinogenome Chemical Perturbation Carcinogenicity Signatures
Set type: small molecule perturbation
Association: gene-small molecule perturbation associations by differential expression of gene following small molecule perturbation
Measurement: gene expression by L1000 assay

Increased expression (41):
- ADGRE5 (adhesion G protein-coupled receptor E5)
- STIMATE (STIM activating enhancer)
- HOXA10 (homeobox A10)
- P4HTM (prolyl 4-hydroxylase, transmembrane)
- PLS1 (plastin 1)
- HLA-DMA (major histocompatibility complex, class II, DM alpha)
- CBR1 (carbonyl reductase 1)
- CHN1 (chimerin 1)
- NR3C1 (nuclear receptor subfamily 3 group C member 1)
- PPARG (peroxisome proliferator activated receptor gamma)
- HDGFL3 (HDGF like 3)
- VAV3 (vav guanine nucleotide exchange factor 3)
- RXYLT1 (ribitol xylosyltransferase 1)
- HERC6 (HECT and RLD domain containing E3 ubiquitin protein ligase family member 6)
- H2BC12 (H2B clustered histone 12)
- MYLK (myosin light chain kinase)
- LPAR2 (lysophosphatidic acid receptor 2)
- UBQLN2 (ubiquilin 2)
- NUDT9 (nudix hydrolase 9)
- SNAP25 (synaptosome associated protein 25)
- GPATCH8 (G-patch domain containing 8)
- NOL3 (nucleolar protein 3)
- DCUN1D4 (defective in cullin neddylation 1 domain containing 4)
- HOXA10-HOXA9 (HOXA10-HOXA9 readthrough)
- LARS2 (leucyl-tRNA synthetase 2, mitochondrial)
- EVL (Enah/Vasp-like)
- HOXA11 (homeobox A11)
- POLG2 (DNA polymerase gamma 2, accessory subunit)
- FASTKD1 (FASTK mitochondrial RNA regulator 1)
- MTERF3 (mitochondrial transcription termination factor 3)
- ZNF589 (zinc finger protein 589)
- USPL1 (ubiquitin specific peptidase like 1)
- PRR15L (proline rich 15 like)
- CGRRF1 (cell growth regulator with ring finger domain 1)
- ZBTB25 (zinc finger and BTB domain containing 25)
- ZBTB32 (zinc finger and BTB domain containing 32)
- C1S (complement C1s)
- LAG3 (lymphocyte activating 3)
- PIP4K2B (phosphatidylinositol-5-phosphate 4-kinase type 2 beta)
- TMEM41B (transmembrane protein 41B)
- NARS2 (asparaginyl-tRNA synthetase 2, mitochondrial)

Decreased expression (33):
PPP2R3C TLR4 HERPUD1 COG7 ADI1 ACOT9 ST6GALNAC2 ABL1 CCNB2 SNX11 SLC7A5 CAB39 CCNB1 TOMM34 CSK RNF167 KLF4 MTA1 OXA1L VASP TASL SPAG4 PRDX4 FLCN TES
NPIPA6 EGF ATP8B1 PAGR1 SP2 TSC1 MILR1 HAUS2

Gene set: CRCGN009_HEPG2_24H:C06
tetrakis(hydroxymethyl)phos-phonium chloride 1.26 um perturbation at 24 h in HEPG2 (Carcinogenome)
